BRD4
Homo sapiens, Enrichr library LINCS L1000 CRISPR KO Consensus Sigs

Set type: genes differentially expressed after knockdown, knockout, mutation or overexpression of the named gene
Resource: https://maayanlab.cloud/sigcom-lincs/#/Download

Up-regulated or higher (242):
ABCC1, ACAA1, ACKR3, ACSF2, ACSL3, ADCY9, ADGRG6, ADO, AGRN, AKR1B10, AKR1C3, AKR7A2, AKR7A3, ALDH3B1, ALDH5A1, ALDH6A1, AMOTL2, ANOS1, ANXA2, ANXA5, APPBP2, ARHGAP29, ASAP2, ASCL1, ASRGL1,
ATMIN, BACE1, BASP1, BHLHE41, BICC1, BPHL, CCDC92, CCN1, CCN2, CCNG2, CD22, CDC42EP3, CDH1, CDK19, CDKN1A, CDR2L, CELSR2, CES2, CFDP1, CHST15, CLDN10, CLGN, CNDP2, COBL, COG4,
COTL1, CPB1, CTNNAL1, CYBA, CYP1B1, DALRD3, DCAF7, DDAH1, DHCR24, DIPK1A, DLD, DNAJC6, DPM3, DPYSL2, DRAP1, EEF1A2, EFHD1, EGR1, EGR2, ELOVL5, ENOPH1, EPCAM, EPS8L2, ERLIN2, FADS1,
FAM171A1, FDFT1, FTH1, FUCA1, FXYD6, G0S2, G6PD, GALNT7, GAS6, GATA3, GCLM, GSDME, GSN, GSTM3, GSTZ1, HACD1, HEBP1, HLA-DQA1, HMGA1, HMGCL, HSPA1A, HTATIP2, IER5, INSIG1, IQCE,
IRF8, IRS1, ITGA3, KAZN, KCNJ16, KRCC1, KRT18, KRT19, KRT8, LCN2, LEPR, LGALS1, LHFPL6, LITAF, LYN, MAMLD1, MAPK9, MATN2, MBP, MCCC1, MET, MGAT4B, MICAL2, MICB, MNAT1,
MRPS16, MXRA7, MYB, MYBL1, MYH10, MYO5C, MYO6, MYOF, MYRF, NACC2, NBEA, NCAN, NEU1, NIPSNAP1, NQO1, NRCAM, NT5E, NUAK1, NXN, PALLD, PAPSS2, PCGF2, PDGFRL, PDZK1, PEG10,
PFKL, PGD, PGM1, PHF20, PHKB, PHLDA2, PIK3CD, PLAT, PLAU, PLLP, PNMA1, POLR2L, PPFIA1, PRKAR2B, PROM1, PSIP1, PTGER4, PTK2, PXMP2, RAMP1, RGS10, RHOF, RTN3, S100A10, SCAND1,
SCD, SCUBE2, SDHA, SEC14L1, SEMA3B, SERPINA5, SERPINB6, SFRP4, SGCE, SH3BP4, SIDT2, SIRT3, SLC1A1, SLC25A1, SLC4A4, SLC67A1, SMAD3, SOX9, SPAG16, SPINT2, SPON1, SQSTM1, SRR, ST6GALNAC2, STK39,
STX3, SUPV3L1, SYNGR2, TALDO1, TAPBP, TBC1D12, TCF25, TERF2, TFPI2, TGM2, TJP2, TM4SF1, TM7SF2, TM9SF3, TMSB15A, TNFRSF10B, TNNT1, TNS3, TPD52, TPP1, TRAF3, TRAPPC6A, TRIM16, TSPAN1, TSPAN3,
TSPAN4, TST, TTC39A, TUBB2B, TXNRD1, UCHL1, VCAM1, VCL, WWC1, WWC3, WWOX, ZCCHC14, ZCCHC24, ZKSCAN1, ZNF226, ZNF451, ZNHIT1

Down-regulated or lower (243):
IFI44L, LYZ, JCHAIN, MAGEA4, TMEM87A, HEATR1, RSL1D1, TTK, IGFBP3, TESC, TDO2, MKNK2, ARG1, SORL1, POLE2, RNF128, FGG, MFAP2, SERPINB2, REEP5, SRSF7, TMEM45A, SPINK5, AKAP8L, DDX39A,
ZNF750, NUSAP1, SELENBP1, ATF5, ENG, RNASE3, AQP9, PDIA3, TGFBR3, XBP1, SERPING1, TRIM29, TYROBP, UCK2, COXFA4L2, HOPX, GATAD2A, MAFB, BCL2A1, CEMIP, FKBP11, NDUFAF4, GTPBP8, CNBP, CXCL3,
ACTC1, CCN3, LTBP1, MED21, FCN1, A2M, ALOX5AP, PSAT1, IL13RA2, MRPL42, ZNF430, TFDP2, ID3, PRRX1, EPHA4, QTRT1, PLCB1, BCHE, MX2, CD55, UAP1, IKBKE, GLUL, S100A8, EIF5,
RBMS1, RRP15, CXCL10, PLIN2, CXCL2, STOM, EPHX3, CA12, BCS1L, DEFA4, EDNRB, MAGEA1, RHOB, SMAGP, DDIT4, NOTCH3, SINHCAF, SAMSN1, ASNS, IVL, MPZL2, MTREX, ETS2, MAGEA12, ITK,
BHMT, IL1RN, IFI16, GGH, CD53, UBE2E1, ANGPTL4, AKAP8, DSG1, DSC1, PPAN, CALML5, LUM, TNFAIP6, SPRR1B, NETO2, DKC1, MOCOS, LEF1, TIPIN, TENT5A, LGALS3BP, BRD4, ATF4, ITGA6,
PTPN13, C1QB, PPP1R3C, SLC25A46, ZNF586, S100A9, TFB2M, TMEM204, HOXB6, ABCC5, FABP6, MYC, DSG3, G3BP1, ADM, POLR3B, CDC20, MAGEA3, LMNB1, KLF2, NREP, IFI44, KRT6A, SELENOP, CDK2AP1,
AKAP12, CEACAM6, C4BPA, PWP1, FABP5, ID1, DPYD, ADI1, ZNF207, EIF1AX, VSIG4, CSTA, MX1, CXCL14, HOXC6, LAMA4, MAGEA6, LPAR6, PLN, LTF, RAD23B, MAGEA11, TMEM158, BCLAF1, MSX1,
AEBP1, HOXB7, NDN, CTSG, HMOX1, C1QA, OAS1, FAM13A, PLBD1, CASP1, ZNF44, LYPD3, CXCL11, YBX3, HOXB2, MMP9, RPS5, CEACAM1, ZNF91, RPP38, NOP2, MS4A4A, SLN, RIOX2, PTPRZ1,
NPL, CYTIP, HMG20B, TRMT1, RHOH, ERGIC2, POSTN, LMO4, CD36, HAS2, TLR3, CHAC1, PCOLCE2, FCGR2C, LANCL2, CD14, KRT16, PRDX4, SLC38A2, FBL, IFI30, NEFM, AQP3, CXCL9, MS4A3,
LY6D, RNASE2, CD163, S100A12, S100P, DNM1L, SERPINB5, UGP2, RPL10, TCN1, C5AR1, TPM4, STAB1, TGFBI, CYP4B1, TENT5C, HOXC10, CLEC7A
